# clenbuterol-4671

Organism: Homo sapiens
Source: Harmonizome dataset CMAP Signatures of Differentially Expressed Genes for Small Molecules
Set type: small molecule perturbation
Association: gene-small molecule associations by differential expression of gene following small molecule perturbation
Measurement: gene expression by microarray

Increased expression (100):
ABCA1, ABHD6, ADGRG1, AGPAT4, ANGPTL4, APBB1, APC2, AQP3, ARNT2, ARPIN, AVPI1, B4GALT1, BCL2A1, BMP2, BTF3P11, BTRC, C1orf116, CD55, CD58, CDC42, CEMIP, CFAP68, CHMP1B, CPM, CREM,
CSNK1E, CTH, CXCL2, CXCL3, CYP2A6, CYTH3, DCTN1, DMBT1, DNAJB12, DUSP1, ENTPD7, EPAS1, ETV1, FMNL1, GK, GPRC5A, GRAMD1B, HBEGF, HEMK1, HROB, IL11, IL15, IL22, IL33R, ISG20,
ITPR1, KIAA0040, KRT17, LTB4R, LYPD3, MAP2K7, MAP7, MMP24, MMP3, MRTFA, MUC5AC, NOD1, NR4A2, OAS1, OGFR, OR7E47P, PATZ1, PAX2, PDE4B, PDGFRA, PITPNC1, PLA2G4A, PLCL2, PMP22, POLM,
PPARD, PTGES, PTHLH, PTP4A1, PTPRU, RBFOX1, RNGTT, SERPINB3, SERPIND1, SLC34A2, SLC9A8, SMOX, STC1, STK17A, STX7, SYMPK, TBX2, TGFB2, TM4SF1, TNFRSF25, TNFSF15, TRIM29, TUBA3C, WHRN, YIPF2

Decreased expression (98):
PLEKHA6, A4GALT, TMEM209, GBX2, CRY2, LY96, ARHGEF28, ANXA2P1, LAMC3, FJX1, ZMAT5, BIRC3, TNFRSF8, H1-3, FMO4, DDN, C1RL, GLS2, SP1, ELOA2, IMPACT, CD82, MDFI, KIAA0513, DNM3,
FBXL7, PRSS53, SRD5A3, PTX3, FOXRED2, HLX, MCC, ADRB2, SCUBE3, MTA2, NLGN1, RELB, SMPD2, NPY1R, NABP1, SLC17A5, PEX26, TUBA4B, FAM120C, FRMPD1, GABRA2, NAV2, METTL16, CLUHP3, LOC257152,
LTC4S, LY6D, RAPGEFL1, PCDH12, LRP5L, RHOBTB1, RNF126P1, PLAU, NAG18, ERMAP, CCN2, ZNF76, ZNF385D, CCN1, CLEC2B, SCG2, WNT7A, MYOZ3, NLK, IFT140, NTF3, STEAP4, ZNF358, PLK2, ARHGAP10,
ZNF253, CDK6, STAB2, SMR3A, LIME1, DRC4, HOXC4, PRR16, HOXA1, PLA2G1B, IL32, GMPR, ARHGAP24, FAM110B, MFHAS1, LRRK1, PPFIA4, ATP1A3, P2RY6, IRF2BP1, ROM1, CMKLR2, SCN9A
